MAP2K5 knockdown 96h HA1E
Homo sapiens, Enrichr library L1000 Kinase and GPCR Perturbations

Set type: genes differentially expressed after knockdown, knockout, mutation or overexpression of the named gene
Resource: https://clue.io/

Up-regulated or higher (300):
MKRN3, NPY2R, DOCK9, WNT11, SCN10A, TTC21B, FABP2, TREM1, KDM4B, IRGQ, KCNA2, RPL7, TSKS, PCYT1A, JAK3, BTRC, TUSC2, HOXB5, LIM2, NCAPH2, SIKE1, USP6NL, ADAMTS7, TBXA2R, DUSP21,
ALDOC, PRR14, TBX10, TMEM209, GCK, UNC5C, DNAJC3, PLAGL2, SRRT, HNF4A, KLHL36, KIR3DX1, YIF1B, WIF1, ARK2N, CYP2A7P1, H2BC13, FAM162A, ARSD, ARFGEF2, TTTY2, ADRA1A, TFDP3, ZNF576, PCDHA10,
ATXN7L1, SLC39A9, TLL2, GPR50, MAN1A2, ICOSLG, C13ORF41, BMP8B, BMP7, RPL30, RRP8, TRAF3, PACC1, ST20, SNPH, BTN2A3P, MOGAT2, IGLV6-57, USP2, OR6A2, ZNF3, SIRT4, CRYGB, API5, LOC730227,
FGF18, S1PR2, TOP3B, RECQL4, MYO7B, SAA3P, CCDC30, EDEM2, GJA9, LMX1B, CASP2, AARS1, E2F1, RBM48, OSBPL7, MMP24, LHX5, SLC34A1, CRY2, NR5A1, DNAH2, OR3A3, RBM19, CIB2, TAPT1,
TOLLIP, DISC1, USP49, SPAG11B, CACNA1F, DDX49, PRPF31, TCL6, SLC22A14, RFX1, GPR75, GOLGA2P5, GOLGA8A, SSTR4, PRDM10, CYP2A13, TSSC4, CFAP410, PCDHGA9, LINC01711, RPS28, DNAJC8, PIDD1, RREB1, KCNH4,
ZNF79, NPHP4, PFN1, CCDC87, TCF3, DDX28, PREX2, CSDC2, RPS13, RAB6A, PLOD3, ZNF614, B9D2, RAPGEF3, NDUFC2, ZFP36L1, TRAPPC10, CRELD1, SMURF1, EYA3, FRMD8, HP1BP3, WRNIP1, KLHL22, RRAGB,
GIPR, OR2S2, CNR2, DOCK6, ELP6, NPFFR1, C1orf159, GDAP2, MYCNOS, TRPC3, CPLANE2, DOC2B, MED9, CHAT, SLC26A1, PGAP2, AP4M1, BNIP1, CYP3A43, PRLH, CHRNA4, OR1F2P, LOC729164, BRCA1, RXRB,
IGHG1, GABARAPL3, ANKRD34C, PSG11, LENEP, PPARA, SYK, HAUS5, CEP250, NFKB2, RPS24, TEX13B, RELB, NFRKB, HOXB8, XYLB, RHO, PDGFB, ZNF460, SIGLEC15, LOC399904, PPFIBP2, CCDC57, VWA7, IRS4,
NOP14-AS1, IKZF1, SERGEF, TNPO2, ADAP1, SLC67A2, SCAND2P, TTLL1, DUX1, PDZD7, ZNF75D, ZNF286A, IGHV5-78, PXDN, SLC7A4, OPRM1, SBNO1, MED31, PLA2G2E, SNX29, KIAA1549L, RNF208, TREH, KCNQ4, GABRG3,
CEACAM21, SETMAR, TPT1, MAPK11, CHRNE, NENF, DGKQ, TAAR3P, SMIM7, AMPD3, BCAP29, RPL32, MYH15, TEX261, IL23A, GLI3, DLGAP2, FAM90A1, POLQ, MTHFR, CHST10, N4BP2L2-IT2, CFAP70, RPS14, OPN1SW,
CRYBB2P1, DHX34, SPIDR, MAP4K2, EFCC1, CYP2U1, RBP3, UBE3A, FAM163A, GTF2F1, NPFF, ZNF222, SPACA1, SDHD, GDNF, EPS15L1, TIMM50, ELL, HYAL3, NFATC1, GPX5, LIN37, RAD51B, ZNF224, BORCS8,
EDEM1, KCNAB3, ZSWIM1, LMTK2, CYB561, EHMT1, RPL9, OR1A1, CROCC, MLL4, GPR35, FFAR3, IGH, SLC6A2, CATSPERG, CLCN6, MAU2, NCLN, BIN3-IT1, AVPR1B, RPL23A, ALLC, HDGFL3, PRDM2, SLC13A4

Down-regulated or lower (300):
ABCD4, ACADL, ACP1, ACSM1, ACTR10, ADAM3A, ADRA1D, ADRB1, AGBL3, AGFG2, AGR2, AGTR1, AKAP13, ALDOAP2, AMBRA1, ANKRD1, ANXA7, APAF1, APTX, ARHGEF10L, ARL15, ARMC1, ARMC8, ASMT, ASPM,
ATOSB, ATP1B4, ATP2B3, ATP2C1, ATP5F1A, AURKA, B4GALT2, BRSK2, BTF3, C1orf50, CABP2, CACNA1G, CACNG1, CAMKK2, CAMSAP1, CAPN2, CBLN1, CCDC134, CCDC144A, CCDC82, CCN1, CCN2, CCNB1, CDC25B, CDC25C,
CDCA8, CDK2, CDK7, CDKL5, CHMP3, CHRNB4, CLCN1, CLIC4, COL4A3, COMMD10, CORO7, CRYBA1, CSF2RA, CTCF, DAGLA, DCAF13, DCTN1, DDAH1, DDO, DDX31, DLGAP1, DNAJC11, DPH5, DR1, DRD3,
DUS2, DUSP4, DYRK1A, EDN1, EIF2B3, ELAC2, ELOA2, EMILIN2, ERBB3, ERCC8, ERI3, ERICH1, EXOSC2, EXT1, FAM149B1, FASTKD4, FAT4, FBXL8, FFAR2, FHOD1, FOXD3, FSTL4, FYN, GBF1, GGA1,
GLP2R, GNAS, GNB5, GNL3LP1, GNPTAB, GOLGA1, GPR107, GTF2E2, GTPBP1, GTSE1, GUCA1A, H2AC4, H2AZ2, H2BC14, H2BC3, H3-4, H3C7, H4C13, HEATR3, HFE, HJURP, HLCS, HNRNPDL, HRH3, IFT38,
IKBKB, IQSEC2, ITGA7, ITSN1, KDSR, KIAA0408, KIF2C, KIF4A, KLK15, KRAS, LAMA1, LAPTM4A, LOC100506571, LPAR4, LRAT, LRCH3, LRRC14, MAP2K4, MAP2K5, MAP7D3, MAPK4, MAPK8IP3, MBD2, MCFD2, MCM9,
MED27, MIA2, MID1, MLLT10, MLYCD, MMP26, MON2, MRPL9, MRPS18C, MSH3, MSL2, MTIF2, MYEF2, MYF5, MYL12A, NAGLU, NDUFAF5, NEK2, NEURL1, NFU1, NGF, NHEJ1, NIN, NMT1, NOC4L,
NPHP1, NPPB, NRBP1, NUBP1, NUDT6, NUP133, NUP37, NUP43, NUP88, NUP93, OBP2A, ODR4, OR2F1, OR7A10, OR7A17, PAPSS2, PCMT1, PCYT1B, PDXDC1, PGRMC2, PIAS1, PIGN, PIK3C3, PLAA, PLCB2,
PLCH1, PMF1, POLB, POLR3G, POTEKP, POU6F1, PPP1R26, PRKCB, PRKCG, PRKN, PRMT8, PSMD11, PSMD2, PTGDR, PTH, PTTG3P, PYGL, RAD17, RAMP2, RAN, RARA, RASAL2, RBFA, RBMS2, RBMX,
RBPJL, REEP5, RETREG2, RGS7, RMND1, RNF8, RNPEP, RO60, RPL18, RRP15, RTN4, SAP130, SAP30, SBSPON, SCFD1, SCN5A, SCN7A, SEMA4F, SGF29, SKA1, SLC4A1AP, SLCO5A1, SMAD4, SNRNP200, SP3P,
SPAG7, SPTBN2, SPTLC3, SRBD1, SSTR1, STAMBP, STEAP1, STK38, STX2, SUPT20H, TBL1Y, TBXT, TDRD1, TEF, THRA, TIMP1, TLR1, TLR5, TMED10, TMEM238L, TNFRSF21, TNRC6B, TPT1P8, TRADD, TRIM14,
TRMT9B, TRPC4, TRPC7, TTC17, TTC23, TTC4, TTK, TUBG2, TUSC3, ULK2, USH2A, USP22, USP53, VIPAS39, WDR55, WNT2B, WWP2, YY1AP1, ZBP1, ZC3H3, ZC3H7A, ZNF174, ZNF355P, ZNF609, ZNF710
